Gene list: Dideoxycytidine-1200 mg/kg in CMC-Rat-Liver-3d
Species: Rattus norvegicus
Database: Enrichr library DrugMatrix
Set type: genes differentially expressed in rat or human cells and tissues after a compound
Resource: https://ntp.niehs.nih.gov/drugmatrix/

Up-regulated or higher (277):
Wbp2, Alb, Plpp3, Acadm, Dsp, Abhd2, Nit1, Mrpl43, Marchf6, Fmo5, Rnf130, Slc7a9, Gne, Aifm1, Sdhb, Minpp1, Plbd2, Adora3, Npc2, Secisbp2l, Cdip1, Hmgn1, Insig2, Grhpr, Gldc,
Rcl1, Pyroxd2, Vdac2, G6pc1, Tomm22, Atp1b1, Osgin1, Enc1, Mtch2, HSD3B, Gdf15, Agxt2, Cxcl1, Tmem176a, Adss2, Slc38a4, Ddc, Fh, Hibadh, Slc37a4, Psmb7, Pnp, Ap1ar, Hsd17b2, Psmb9,
Pxmp2, Acox2, Ciapin1, Hao2, Lgals3bp, Dhrs1, Cpeb4, Ccdc47, Npm1, Acta2, Uso1, Chka, Gck, Cxcl9, Pigr, Mpp1, Cideb, Bri3, Herpud1, Mfsd2a, Trappc1, Snw1, Tyrobp, Zfp354a, Dmgdh,
Mgst1, Degs1, Adi1, Rapgef5, C9, Kcna2, Enpp2, C1qbp, Retreg1, Eif5, Proc, Rmnd5a, Psme1, Pfkfb1, RGD1561181, Fcna, Csde1, RT1-Da, Cd302, Papss2, Fbxo7, Ugdh, Cpt1a, Snx3, Cyp51,
Cdh17, Cul3, Pkp2, Pbld1, Eef1b2, Fads2, Btf3, Myo1b, Serpina3n, Uox, Dgat2, Hspa8, Lamp1, Klf9, Glul, Sds, Slc22a18, Jade1, Prkd3, Rbm8a, Nipsnap3a, Atp5mc2, Ndel1, Cpb2, Khk,
Tat, Hmox1, Echs1, Mrpl52, Ssx2ip, Ccl6, Il6r, Pgap6, Ndufs7, Nr3c1, Hadh, Mpc1, Tpt1, Rnase4, Pah, Atp6v1c1, Nipsnap1, C17h6orf62-ps1, Gc, Polg2, Nudt21, RGD1565889, Cyp7a1, Rai14, Etf1,
Mgat3, Tacr1, Shb, Kat2b, Ctsh, Fabp7, Acadl, Clk4, Zfp598, Klkb1, Apcs, Aldh6a1, Aspg, Spp2, Fndc3a, Zfand6, C13h1orf115, Cd74, Puf60, Rtl8a, Tln2, Slc25a25, Nr1h4, Amacr, Psme4,
LOC679725, Sar1b, Smagp, Upb1, Dnajb9, Cd1d1, Pck1, Ctss, Sod1, Mafb, Gamt, LOC120101643, Txnip, Rps3a, Phb2, Gsta2, Orm1, Gnb1, Cstb, Hmgcr, Clu, Gys2, Pxmp4, Ftcd, Sptbn1,
Slc40a1, Rhog, Mtarc1, Ctsl, Slc25a30, Dpys, Plg, Cisd1, Hmga2, Slc19a2, Vmp1, C1qc, Cpq, Scp2, Mtarc2, Serpind1, Stat3, Cp, Coa5, Abcc2, Arl8b, Acsl4, Rrbp1, Sec11a, Slc17a5,
Cyp2c6, Apoc1, Sfr1, C2, Msmo1, Btg2, Rraga, Acadvl, Wdr83os, Rnf19a, C3, Mat1a, Itih4, Srsf5, Srd5a1, Aif1, Abcb11, Pccb, Nedd4l, Hsd17b6, Tsku, Stmp1, Cyb5a, Itih3, Slc38a3,
Serping1, Apoa5, Cnppd1, Fcf1, Cdo1, Clic2, Cdh1, Pdk4, Ndufb11, Slc2a2, Pemt, Nit2, Cdc42, Slc38a2, Cavin3, Ddx50, Ugp2, Usp3, Slco2b1, Snx5, Ube2b, Map2k5, Emc3, Ca3, F5,
Ndufa3, Gk

Down-regulated or lower (323):
Ldhal1, Chchd3, Stat2, Micos10, Creld2, Sdf2l1, Psma5, Ssna1, Akr1a1, Selenof, Bmp1, Itpa, Cmtr1, Tmem223, Hspe1, Mgmt, Tfrc, Gclc, Mrpl28, Gabarap, Ybx3, SULT1C1, Cyp2a2, Pdia4, Rpl21,
Tst, Hadhb, Inhbe, Mdh1, Fabp1, Comt, Inpp5d, Hsd3b7, Smim7, Capn15, Chpt1, Ranbp1, Smad5, Sigmar1, Rmi1, Nqo1, Fahd2a, Stmn1, Auh, Bkgd, Rps10, Dnaaf9, Mal2, Ttn, Ndufb10,
Gstt3, Fth1, Pfdn5, Ttc13, Serpina3m, Gnpnat1, Slc6a13, Acly, Ceacam1, Cyp3a9, Pgam1, Ninj1, Psmb3, Psma6, Kmt2b, Timm10, Mdh2, Alad, Sephs2, Creg1, Hnrnpk, Tmed9, Cmbl, Myh9, Napa,
Rpl29, Hsd17b12, Sult2a1, P4hb, Kank1, Rps15, Ldha, Xpo7, Atp5mc3, Ehd1, Tsc22d1, Ces1c, Araf, Rab5if, Atp5pb, Rbis, Irf2bpl, Carhsp1, Sts, Tmed2, Isoc2b, Timm8a1, Faap24, Pgk1, Gars1,
Sult1a1, Manf, Notch2, Vdac3, Dohh, Ppa1, Tmem97, Rpl10, Slc27a2, Prdx1, Etfb, Sparc, Tprg1l, Popdc2, Nedd8, Mfn2, Kdelr2, Src, Masp1, Rpl32, Aadat, Atp5mf, Rps8, Eef2, Aox1,
Rdh7, Cyp3a18, Gnmt, Dusp7, Acy1, Ibsp, Ehhadh, Dstn, Atp5po, Rpl35a, Dio1, Rack1, Ephx2, Mrpl27, Tmem150a, Cyp2f4, RGD1565157, Txndc15, Psmg1, Nme2, Csrp1, Rpsa, Nrep, Shmt2, Msrb1,
Clns1a, Mpst, Hp1bp3, Tgoln2, Rpl23, Acaa2, Pop5, Sod2, Suclg1, Gjb1, Tm4sf4, Mrpl11, As3mt, Smim14, Gclm, Nudt7, Cope, Arf5, Atp5mc1, Ergic1, Stt3b, Rps11, Cyp4f6, Fads1, Fbxo9,
Ak2, Tubb4b, Xpc, Cox7b, Swi5, Tardbp, Canx, Slc25a20, Eci3, Inmt, Mst1, Ndufb5, Dab2ip, Cmc1, LOC120102456, Selenow, Bmal1, Ndfip1, Acsl1, Pgrmc2, G0s2, Havcr1, Sult1e1, Pabir1, Acox1,
Urah, Hspa5, Depp1, Wbp1l, LOC366772, Atp6v1f, Apoa2, Apoe, Hrk, Gda, Rpl6, Acads, Ybx1, Cela1, Cpd, Gstm1, Gsta3, Pon1, Slc25a10, Nomo1, Pacc1, Pitpnb, Igfbp3, Cyp2c22, Clcn1, Mxd4,
Pdia3, Adh1c, Serpina11, Tmem14c, Stard10, Rps17, Lcat, Stac3, Rps6, Gckr, Raly, Uqcc2, Dcxr, Esd, Phlda3, Gdi2, Rps19, Exosc4, Prodh1, Dusp3, Prelid1, Ugt2b15, Ubqln1, Atp5f1a, Serpina3c,
Cd14, Uqcrh, Hmgcs1, Glod5, Prdx4, Cth, Icam1, Agpat2, LOC100125365, Sumo3, Alas2, Bckdhb, Cyp3a23-3a1, Aldh3a2, Reep6, Ahcy, Mif, Ces1e, Nsdhl, Mogs, Hp, Rbp1, Snrnp25, Prph, Ankrd13c,
Fetub, Psmd6, Pgrmc1, Mlycd, Fasn, Clec4f, Rpl12, Selenbp1, Baat, Apoa1, Serpina10, Slc22a7, Pdcd6ip, Vtn, Cyp2e1, Rpl10a, Hsd17b10, Acaa1b, Urod, Amfr, Cyp2c11, Ran, Hikeshi, Zfp36l1, Pon2,
Rps20, Psmb4, Akr1c14, Znrf1, Dpyd, Tbca, Cycs, Sec11c, Akr1d1, Adhfe1, Calm3, Enpp3, Oas1k, Copz1, Mpnd, Ndufv2, Kdelr1, Sert1, Diaph1, Rida, Tmem205, Nlgn2
